# GSE109285 30DaysAfterDT Mm 2CellTypes

Organism: Homo sapiens
Source: Enrichr library Diabetes Perturbations GEO 2022
Set type: genes differentially expressed in disease samples or models against controls
Resource: https://appyters.maayanlab.cloud/#/Gene_Expression_T2D_Signatures

Up-regulated or higher (174):
AARS2, ACTA2, ACTC1, ADAMTSL1, ADGRF2P, AEBP1, AFM, AKAIN1, ALB, ALDH1B1, AQP1, ARHGAP36, ARHGEF38, ARHGEF39, ARL13A, ASPM, BATF, BCO2, BMX, C7, CALCR, CASQ1, CAV1, CAV3, CCDC80,
CCM2L, CENPU, CEP55, CILP, CIMIP2A, CIMIP2B, CKAP2L, CKS2, CLHC1, CLIC6, CNGA4, COCH, COL14A1, COL15A1, COL3A1, COL6A1, CORIN, CRACR2A, CYP1B1, CYP27A1, DAZL, DDI2, DDX3Y, DNASE2B, DPT,
DUSP15, EFNA2, EGFL8, EID3, EME1, EMP3, EPHA1, FAM227B, FAM89A, FFAR2, FFAR3, FGB, FGD5, FGFR2, FGFR3, FLRT2, FLYWCH1, FMOD, FOSL1, FXYD4, GABRR2, GBX1, GEMIN4, GFRAL, GNRH1,
GPAT2, GPATCH3, GPR62, HES1, HEYL, HRC, ID1, IFITM5, IGFLR1, IL5, ITGB1BP2, ITIH2, ITM2A, KCNJ8, KCNN2, KIF18B, KIF6, KIF7, KLHL38, KLRG1, KRT19, KRT77, LAMA1, LENEP, LMCD1,
LUM, LY6G5B, MAP6D1, MASP2, MEOX1, METRNL, MGP, MMP21, MOV10L1, MRPL41, MX2, MYH11, MYL6B, NAALAD2, NAALADL1, NANP, NAT1, NEURL2, NPC1L1, NPM2, NUDT1, OGN, ORC1, PARD6G, PCDHGC5,
PDF, PDPN, PINX1, PKHD1L1, PLA2G3, PLIN4, PPP1R36, PRSS23, PSAPL1, RNF223, SACK1B, SBSPON, SEC14L2, SEC31B, SERINC4, SGCD, SLC15A2, SLC22A8, SMIM1, SMOC2, SNURF, SPACA1, SPATA33, SPATA4, SPATA45,
STEAP4, SULT1A1, TAS1R1, TBX6, THBD, THBS4, TIAM2, TMEM265, TMEM74B, TMPRSS11F, TNNI1, TPM2, TSPAN4, TTC39C, TTPA, TULP2, UCN3, UGT1A5, UPK3A, VWC2, YY2, ZDHHC23, ZFP41, ZMYND12

Study: GSE109285
